GATA3 OE MDAMB231 HUMAN GSE72141 RNASEQ DOWN
Homo sapiens, ChEA3 benchmark signatures

Content: genes that go down after a single transcription factor is knocked out, knocked down or overexpressed (GEO study)

Genes (336):
ARL6IP1 TUBA1C CITED2 VIM RRM2 ANP32B PRKDC LARS1 KIF2C NIBAN2 FUS SLC20A1 XRCC5 NUCLEOLIN NEDD4L TGFB2 PNMA2 EMP1 ENO1 EIF4G2 HMGB3 ESAM SSH1 STEAP3 NT5E
ABL1 HIF1A MYOF LMNB2 TLN1 NCEH1 ETS1 DHX9 YBX1 IARS1 MCL1 EIF4A1 ARHGAP29 CCT7 DEK IRS1 RPL10A CKAP5 E2F7 OGFRL1 CENPF MSN MBNL1 RPL28 RPS18
EIF3E SMURF2 RPL17 CLIC4 EEF1G RPS4X DNMT1 KIFC3 TEAD1 TRIM8 H3-3B GINS4 CEP170 SNRPB FOSL2 G0S2 CTSD NOP56 HNRNPK F2RL1 ZMIZ1 LDHB FGF5 SEMA7A TRAM2
ANXA5 TNPO1 ATP2B1 TNS3 HMGA1 DHCR24 MAP1B TUBB4B HNRNPA3 YWHAZ PLEC NHERF2 EEF1A1 DDX39B TOP2A TMEM123 HNRNPD RPL14 PPM1F MAT2A CLIC1 HNRNPA2B1 RPL15 ENC1 AJUBA
NCAPD2 PLS3 DHX15 TYMS SMAD3 NSD2 SLC7A5 BTN3A3 FLII ACTN4 ZNF185 RPL36 AURKA SLC25A37 SLC29A1 CST3 SPTBN1 WDR1 IGFBP7 TNFRSF21 LGALS1 RPL3 RBPJ CAPRIN1 MAP4K4
CCT6A FOSL1 PSMD2 SMC4 SLC43A3 NR3C1 PTMA VCL KLF6 ARHGDIA ERRFI1 MT-ND3 PRSS23 TPM4 CDV3 EIF5A CDC20 NRP1 RPS23 PAICS LDHA ENPP1 ARHGDIB FAT1 RPL18A
MCM3 TRIB2 BAG6 MT2A EXT1 BZW1 INSIG1 CSE1L CCNB1 PTBP1 CCT4 RPL36AL RPL26 SYNJ2 HNRNPC SMTN RPL19 CORO1C RPS24 FLNA IGFBP4 NPM1 GLIPR1 NBPF15 RPL13A
NR2F2 ACSL4 RPL12 BNIP3L LASP1 RAN TUBB6 GCN1 CHML RPL29 RPS25 CFL1 RPLP0 VEGFA AXL RPS7 ILF3 IRAK1 CD74 UAP1 EIF4H PLK2 RPS10 RPL27A LAMB3
PXDN SOAT1 SLC2A1 ACTG1 AOX1 MMP14 CHST11 RPS6 PTGES3 PRRC2A RPS3 KPNB1 TUBB2A CAPN2 CCDC80 MCFD2 GALNT10 FMNL1 RPL8 FRMD6 RPS19 HMGB2 GNAS EEF1D SRSF1
DST HNRNPU DYNC1H1 RGMB PFN1 PABPC1 RPSA MRFAP1 CDH11 MAP4 MCM4 RPS3A MICAL2 RPL7A SEPTIN11 AHNAK ERBIN TACC1 PHLDA1 HSP90AA1 PEG10 CCND1 BUB3 ELK3 DUSP4
RPS16 RPS2 SLC25A3 RPS27A ADGRF5 ACLY PRKCA PTK7 XRCC6 RPL7 XPO1 RAB11FIP5 FLNC CCT3 AP2B1 ARF6 DPYSL2 FST CSDE1 RACK1 RPL23 JUN TPX2 EEF1B2 CALM3
ILF2 TUBA1A LBR MARCKSL1 HSPA8 CLDND1 PLAU HNRNPA1 RPL6 H2AZ1 TRIM28 RPL35 HMGB1 ZEB1 JAG1 TMPO IPO5 RPL7L1 MYH9 TMSB10 MYC CCT5 SCN5A SSR3 DNMBP
RPL5 FKBP1A SSRP1 FSTL1 STMN1 ANLN CTSC TIMP3 LMNA ACTB IQGAP3 RPS8 RTN4 QSOX1 TFRC PPIA KCTD12 CAV1 NAV2 PCSK9 PTTG1IP PTPN14 RRBP1 RPL9P8 GAPDH
COL8A1 ITGB1 CTNNB1 UHRF1 HNRNPH1 CDH4 MKI67 RPL4 MAP7D3 TUBA1B HMGN2
